Organism: Homo sapiens
Source: Enrichr library RNAseq Automatic GEO Signatures Human
Set type: genes differentially expressed between conditions of a GEO RNA-seq study

Up-regulated or higher (250):
TRIAP1, NACC1, TFPI2, PRPF6, CTSA, FOXN2, H1-3, MRPL24, MEX3D, SLC35G1, NUP93, GJA1, PIAS3, EIF3B, ACVR1B, GPR63, ENPP4, SP9, NETO2, RELL2, ABLIM1, RAB29, CCNE1, CCDC137, FNDC10,
DLX1, BLOC1S1, AIP, ATG16L1, TMEM123, SLC2A3, AKR1B1, PRDM13, HDAC3, NFS1, CTU2, MARCKSL1, NECTIN1, KLRG2, SDC2, CCDC61, TCAIM, CDK5RAP1, PPIP5K1, FAM120C, WLS, COQ3, TGFBR3, LTBP1, TBC1D30,
BTG3, POLR2I, LYPD1, SAT1, POLE2, EIF3I, SLC16A14, PMAIP1, ZNF451, TRIM71, NF2, NCR3LG1, ADAMTS15, CRLF3, RPL32P29, DNAJC8, ABTB3, CHURC1-FNTB, DPP9, ENTREP2, TXLNA, HAND1, ALG5, MFHAS1, USP31,
QRFPR, STUB1, UHMK1, TRIP10, B4GALNT4, BAMBI, ARF4, TMEM150A, TIMM17A, EBPL, EIF3G, AP2M1, LRATD2, WDR46, ITPR1, SYPL1, DERL3, ELOVL5, G0S2, ABHD14B, PRDM8, SYBU, CHST15, TPRG1L, NIPAL3,
ANGEL1, HARS1, WRAP53, BCL7A, RNF167, TMEM109, PCDH10, CDC42SE2, DCAF8, CCND2, AC255361.1, MAF, RNF139, FOXD3, PAQR9, HECA, RNF220, CPOX, RBM19, HHIP, ZER1, ARMCX6, TOMM6, UBAP2L, AMER1,
TKT, ERI3, PPP1R11, NPTX1, SLC36A1, OTUD3, DCUN1D3, XAB2, HOXC11, GABARAP, FBXO31, TCP11L2, CTDSP1, FMNL3, ZFYVE26, DGCR8, DDAH1, CDCA4, CBX6, AKT2, SH2B1, GET3, KLHL24, TMSB15A, SLC35F5,
PAM, ZBTB18, SPRYD3, RNF11, MFN2, SHROOM3, PSMD3, FJX1, DUSP2, COX16, SNX17, XYLT2, KAT2A, PIGW, ATP5MF-PTCD1, SF3B3, TWF1, FGF2, CFL1, MTURN, HOXB6, BRME1, GSS, CIAO2B, ALKBH5,
AP1S1, RNF4, FAM89B, GPR137B, SATB1, VPS29, CCND1, CYP1B1, DUSP5, AMBN, HOXA1, C4orf46, SMYD5, HOXB7, MRPS35, MAT2B, BUD31, ATL3, CEP20, PYGO2, RANGRF, INSIG1, NUDCD2, PRTFDC1, RRN3,
SCAMP3, SLC6A8, TMEM64, STAT3, RPIA, SLIRP, CLDN12, HMGA2, WASF3, MOSMO, BCAT2, NPM3, ARHGDIA, CKLF, WNT10B, GNG10, DHX37, METTL13, ERLIN2, B3GALT6, CCDC28B, MINK1, NEFL, MKRN1, REXO1,
TMEM25, E2F5, CTDSPL, RGS16, ABCF2, KDM5B, JARID2, CR2, CAV1, COX20, KBTBD7, TFAP4, MARCHF3, PRPF4, CCDC12, LONRF3, CYP2R1, ALDH1A2, CDKN1B, NR1H2, UQCR10, UBE2E2, TRMT61B, SNAP23, SH3GL1

Down-regulated or lower (250):
ABCC2, ABI2, AC010886.2, ADCYAP1R1, ADGRG2, AGPAT4, AHNAK, AHNAK2, ANKRD42, ARHGAP26, ARL10, ATP2A3, ATP6V0E2, ATP8A2, ATP8B2, AZIN2, BLVRB, BMS1P10, BP-2189O9.2, BRPF3, C3, C5orf63, CABYR, CASC3, CCDC92,
CCNE2, CCNI, CDK2AP2, CDV3, CEBPG, CEMIP, CEP135, CERCAM, CFAP44, CFAP70, CILK1, CLEC2D, CLIC4, CMAS, CNNM4, CNTF, COL5A1, COL6A2, CORO1C, CPNE1, CSPG4, CTBP1, CTPS1, DAP, DBT,
DCAF10, DENND2A, DENND3, DHRS2, DIP2B, DISC1, DKK3, DNAH6, DNAH7, DNAJA4, DNAJC10, DNAJC3, DPYSL4, DROSHA, DYRK1B, EDAR, EEF2K, EIF4E3, EMID1, ENPP1, ENTPD7, EPB41L1, ERN1, F8, FADS1,
FAM120AOS, FAM217B, FAM220A, FAM241B, FAM86B1, FBF1, FBLN5, FEN1, FKBP9, FLNA, FRMD3, FSTL1, FXYD6, GABRB3, GALNS, GALNT2, GAMT, GAREM2, GCLM, GFPT1, GIPC3, GNG4, GOLGA8K, GREB1, GSG1,
GTF2F1, HMOX1, HNRNPUL1, HPS3, IDI1, IFT88, IGIP, IL13RA1, IL17RA, IMPA2, IRGM, KCNMB1, KIF3B, KIN, KLHL21, KRABD5, LAMTOR1, LGALS3BP, LPGAT1, LRP11, LRRC3, LRRC37A17P, MAFB, MAGED2, MAP1A,
MAP1LC3B, MAPK4, MAPK9, MCAM, MEGF6, MERTK, MFSD1, MLEC, MMP17, MORN1, MORN4, MRPL42, MRPS6, MTAP, MTR, MYH3, NDRG4, NIBAN1, NOTCH3, NQO2, NRBP1, NT5DC3, NUCB2, NUF2, OBSCN,
OBSL1, OCRL, ORAI2, PAK2, PALM, PCNX4, PDXDC1, PDZD2, PHTF1, PIGS, PIP5KL1, PITPNM1, PJA2, PLIN3, PLTP, PLXND1, PNMA2, POLN, POMK, PPIF, PPM1M, PRELID3B, PRMT2, PSMB2, QPRT,
RAB6A, RAB9B, RACGAP1, RAP1GAP, RCAN1, RGS14, RHOQ, RIN2, RIPK1, RND2, RP11-134F2.8, RP11-295K3.1, RP11-315D16.2, RP4-657E11.10, RP4-740C4.5, RRAGC, RTL6, SCARF2, SDC3, SDC4, SDHAP1, SDHC, SEC24D, SEMA5A, SERPINE3,
SGPL1, SH3PXD2B, SHANK3, SLC1A4, SLC26A2, SLC2A10, SLC2A11, SLC39A1, SLC3A1, SLC44A2, SPATA31G1, SPCS3, SPEF2, SPP2, SPPL2B, SPTLC1, SPTY2D1, SRGAP2B, STMN3, STON1, STXBP5L, SULT1A1, SUSD1, SYP, TCF7,
TFDP1, TLN2, TMED7-TICAM2, TMEM182, TMEM212, TNFAIP1, TOMM20, TP53INP1, TPCN1, TRPV4, TTLL3, UNC119B, UVRAG, VANGL1, VRK3, WHAMM, WNT2B, XXBAC-B562F10.11, YES1, ZDHHC1, ZNF117, ZNF678, ZNF736, ZNF778, ZNF823

Gene list: Drosha Cleavage Micrornas Substrates GSE93650 1
Study: GSE93650
